Organism: Homo sapiens
Source: Enrichr library Gene Perturbations from GEO
Set type: genes differentially expressed after knockdown, knockout, mutation or overexpression of the named gene
Resource: http://www.ncbi.nlm.nih.gov/geo/

Up-regulated or higher (250):
IGKV4-1, S100A4, MT-CO3, TCF4, YPEL5, MDM4, RBM38, RPS27, NSUN5P2, NOSIP, RPL24, FOSB, NAPSB, PKD1P1, DUT, NSUN5P1, MGME1, B2M, SRSF7, RHOB, PLAC8, RPSA, MX1, RPS13, CDC25B,
RPL34, EGR1, RPS18, SF1, WDR11, XAF1, METTL3, TSTD1, MALAT1, CDK5RAP3, KHDC4, PEG10, LUC7L3, FAM3C, EIF1, RPL39, EEF2, TRIM22, ST3GAL5, EEF1A1P9, MT-ND2, HNRNPA1L2, CLASRP, H3-3B, ARHGAP15,
XIST, RPS20, RPL18, CDCA7L, DEF8, RPL5, RPL28, CD69, PRDM15, LYZ, KLF6, HSPA8, RPS11, MS4A1, ATP5ME, CCNL1, IER2, DCAF6, PELI1, DDX17, FCRL5, TPT1, H2AC19, HLA-DMA, PNISR,
RPS19, PSME1, SMNDC1, SLC25A6, DPEP2, ICAM3, ATP2B1-AS1, RPS16P5, GLO1, TUBA1A, RPLP2, LOC100131564, SNRNP70, SNORA28, FCRL1, RPLP1, UBQLN2, IRAG2, DBI, RPS29, LY75, POU2AF1, RPL13A, ANKRD36BP2, HSP90AA1,
MFHAS1, ADTRP, CHKB, RPL27, RPL38, PABPC1, CXXC5, MT-ATP6, FOXP1, LOC374443, NLRC5, ISG20, RSRP1, PI3, GTF3A, TSC22D3, MCOLN2, PAN3, COX4I1, FANCL, ABCA6, CEBPB, RPS4X, LY9, SWAP70,
RPL19, MT-ND4, RPS27A, RPL15, GNAS, RPL32, TXNIP, EIF3L, FCMR, CYFIP2, BTN3A2, RPL4, EVL, ANP32B, FCRL2, ARHGAP45, PLPP5, EPSTI1, SLC20A1, NPM1, SNHG5, RPL21, NCF1, CELF2, PTPN6,
PTGS2, GTF2IP1, DDX5, PGGHG, BLNK, FGR, PAXIP1-DT, JUN, RCSD1, HNRNPH1, KDM4B, NSA2, RAC2, FOS, PNRC1, RNF44, GOLGA8H, PRKCB, NPIPB5, IFI44L, ARGLU1, CTSS, RPS25, PMAIP1, CFL1,
NEAT1, FTL, VPS13C, NCF1C, TMEM243, OPHN1, TBC1D27P, DUSP1, ZCCHC7, FRY, SYK, SNX3, SET, RPS3, PNN, KLF2, ZBTB20, DCK, RPL37, S100A9, EIF3E, LRRC37A2, EIF3F, CCNL2, PABPC3,
WNT3, ZNF266, NOP53, ARHGEF18, BACE2, LPCAT1, WASHC2C, IFITM1, COLCA1, TMEM140, GSAP, CD37, HMGN3, TMSB10, WHRN, RPL37A, NFKBIA, EIF4A2, IFI44, CCNI, CUTA, LOC100272216, TOMM7, SF3B1, CD52,
IFITM2, AFF3, LILRA4, PNOC, ARHGAP17, RPL26, MT-ND3, MT-CO2, COTL1, PSME2, LRRC32, PLEKHG1, CYB561A3, HBA1, RPS16, RPL8, SRSF5, RPL30, MT-CO1, JCHAIN, S100A8, CD19, UVRAG, DKFZP586I1420, KLF4

Down-regulated or lower (350):
RAP1B, RPS9, LYSMD2, CD44, CEMIP2, THAP9-AS1, TRAPPC8, NFKB1, ANXA7, YWHAQ, PDCD10, TUBA1C, LAMP1, NOP10, SLC16A4, CXCR5, ATP1B3, RPS14P3, IL2RA, PARP4, TENT5C, EMP3, PPIF, CXCL3, PIM3,
RGPD8, RPLP0P6, PSMD10, CD164, TBCA, P4HA1, MAT2B, ARMCX6, HNRNPK, PGK1, CDKN1B, DDX47, C6orf62, TAGAP, CD63, ADAM28, TIMP1, SYNE3, TNFAIP8, SSR4, ELK3, EPS15, BCL2, G3BP2, CD79A,
IGKV1D-8, NDUFA12, SLC38A1, SLA, SYNGR2, TXNDC5, RBPJ, SRP14, BCAT1, QNG1, ST6GAL1, PEA15, ATP6V0D1, SLBP, HSPA1A, ZNF665, LINC01215, CLIC1, ID3, HLA-F, CD83, ARRDC3, SPCS2P4, HSPH1, VIM,
EVI2B, BIRC2, HPCAL1, RPL13AP6, CD99, LDHA, LAPTM5, HIF1A, LAMTOR5, BCL2L11, COXFA4L3, ADM, SNRPG, HILPDA, TMED2, CALM2, PRKAR1A, CHCHD2, IFI16, ATP6V0E1, SRP68, YWHAG, PGM1, SELENOK, SLC2A14,
TUBA1B, RPL12, UBC, CEP170, NAGK, KCTD20, MAN1A1, HLA-A, S100A10, NFKBIZ, ACTR2, TMX2, PSMA6, ODC1, GPR183, HLA-B, CS, SRSF9, ADGRE5, ENO1, CDK2AP1, CIB1, BANP, RPL3, HERPUD1,
MIR1244-3, SELENOT, PPP1CB, RFTN1, RPS6, IL1B, ZBTB18, DEGS1, PFKFB3, GAPDH, NONO, UBB, ZSWIM6, IVNS1ABP, PSMB4, LOC100505937, NR4A2, CDC42SE2, TAF1D, SYAP1, ARPC2, AP1S3, SPPL2A, MSN, ZC3H12D,
CCL4, MIF, ITPKB, UBE2N, ANXA2, PJA2, YWHAE, RPL9, RUBCNL, RPL11, PRR11, ARL8B, SAMSN1, CD70, EZR, RPL36A, MRFAP1, TBC1D9, SRGN, CMTM6, IRF2BPL, ARL6IP1, PGAM1, IGKV1-5, HNRNPC,
TRBC2, PRNP, P2RY10, SRPRA, PFDN5, PRDX1, ANP32E, TRAM1, VMP1, COL9A3, SYPL1, IL2RG, CD58, OAZ1, CXCL8, HLA-DQA1, RAN, RAB10, CIAO2B, ATP6V1A, CREM, DARS1, ISG15, BIRC3, ALDOA,
RHOH, RPLP0, ARF6, H4C3, CD74, PTMAP5, CCL20, LOC100510649, SLC2A3, FTH1, HMGN1, ENO2, RASSF3, CCT2, RESF1, CRELD2, RPL6, CAST, XRCC6, ISCU, CD55, LOC100190986, WSB1, ACSL1, IER3,
ALOX5AP, LRRFIP1, HLA-C, TMEM165, TMEM50A, LTAP1, REL, LAPTM4A, GNA13, RGPD5, SKP1, CLEC2B, WFDC21P, SIDT1, ARPC5, BHLHE40, WASHC4, RPS4Y1, BNIP3L, BTG2, DDX21, CYTIP, KDM2B, HLA-DRB3, RAB8B,
HLA-DRB5, PCNP, ATP5F1B, PPIA, SERINC1, DDIT4, GPR132, CORO1C, BLOC1S2, RNF145, HLA-G, IGKC, COPB1, PDE4B, MYL12B, SDCBP, SLC25A3, NCOA4, CMSS1, LGALS1, FTH1P5, TAGLN2, FNBP1, HLA-DRA, CCR7,
SH2B3, ARHGAP25, RHOA, MYL6, RPS2, TM9SF2, ATP6V1F, CRYBG1, HLA-DRB1, INSIG2, TMBIM6, EIF4A1, ZNF331, GABARAPL2, TPI1, IER5, ARHGDIB, NEK7, MORF4L1, CFLAR, SNRPB, ACP5, ERH, TRMT112, TESC,
PTGES3, AZIN1, PKM, SNHG6, H3P6, HLA-J, HSP90B1, SNX9, SOD2, BZW1, NAA50, ENC1, PARK7, GNB1, OXSR1, EIF4H, SEC11A, RPS26, RBX1, SMG1P5, PPP1CA, PLP2, AQP9, CD53, CXCR4,
RILPL2, TMEM123, RPS15, MRPL15, NACA4P, SLC38A2, CD47, YWHAZ, XPO1, MARCKSL1, CYSTM1, FYTTD1, MIR155HG, SAT1, DAZAP2, TNFAIP3, RPL7A, IQGAP1, NDRG1, GGA2, RASSF5, RASSF2, ARL6IP5, IFNGR2, ZNF267

Gene list: CDK9 druginhibition human GSE48258 sample 1953
Study: GSE48258
